# H2BW2

Organism: Homo sapiens
Source: CM4AI KOLF21J CRISPRi Gene Perturbation Atlas, Harmonizome

Up-regulated genes (230):
ALLC, AMHR2, AMPD1, ANKRD63, ARHGAP8, ARMH2, ASAH2, ASB10, ASPDH, AWAT1, B3GNT8, BDKRB2, BIN2, BOD1L2, BPIFC, C11orf71, C1QTNF9, C2orf66, C9orf152, CA1, CACYBP, CATSPERT, CCDC154, CCDC158, CCDC78,
CCL17, CCR3, CD163, CDKN2C, CEP295NL, CFAP97D1, CFHR1, CHRM4, CIDEA, CLIP4, CLTC, CNTF, CPLX2, CRISPLD2, CSGALNACT1, CST4, CTRB1, CTXND1, CYP2A6, DEPP1, DIPK2B, DLK1, DLX2, DNAJC22, DPPA3,
DSG3, EIF2S3, ERFL, ERG28, ERGIC2, ESPNL, EXT1, EYA4, FABP12, FAM110A, FAM110D, FAM81B, FATE1, FBXL2, FBXO40, FGF17, FGF20, FGF9, FNDC1, FOSL1, FRK, FXYD2, FYB1, GAB4, GALNT13,
GC, GCSAM, GDF7, GDF9, GFY, GH2, GLUL, GNG8, GOLGA8T, GPR150, GPR173, GPR55, GPRC5D, GRK1, HLX, HOGA1, HTR2C, IGF2, IL10RA, IL7R, KCNJ4, KCNJ5, KCNK3, KISS1, KLF1,
KLF17, KLHL35, KMO, KRT20, KRT26, LGALS14, LHX2, LOC124905976, LRP4, LRRC26, LRRC46, LRTM3, LTF, LYVE1, MAB21L2, MAGEA9, MAGIX, MARCOL, MAST4, METTL3, MIOX, MT3, MTHFD1, MUC15, MUC22,
MYH6, NLE1, NLRP3, NOBOX, NOTCH2NLB, NOTUM, NPAS3, NPAS4, NPBWR1, NPR3, NTRK3, OR2L2, OR2V2, OR52A5, OR56B4, OR9K2, OTC, PABPC1L2A, PDE4D, PDZRN4, PEX5, PGLYRP1, PHLDA2, PIGZ, PKD2L1,
PLA2G2A, PLXNB3, POMT1, POTEI, PPP1R14C, PRPH, PRRT4, PSG3, PSG9, PTGR1, PTPRJ, RBBP8NL, RBMXL3, RBP4, RFPL2, ROM1, ROPN1L, RPGRIP1L, RSPH1, RSPH3, RTL9, SELP, SERPINA11, SERPINB2, SGMS2,
SHC4, SHFL, SIDT1, SLAMF1, SLC22A24, SLC22A3, SLC26A4, SLC30A2, SLC35G5, SLC4A9, SLCO1B3, SLCO1C1, SLX1B, SNAP91, SNRNP25, SOX1, SPATA31E1, SPCS3, SPINK9, STING1, STOML2, STOX2, SYT8, TAGAP, TAGLN,
TBC1D3I, TCAP, TEKT2, THBD, TMEM150B, TMEM200C, TMEM275, TMEM88, TMEM89, TMPRSS13, TNFRSF10C, TNFSF9, TRAK1, TREX2, TRIM29, TTR, UBE2U, UBXN10, ULBP1, VGLL4, VPS37B, WDHD1, WFIKKN2, YBEY, ZC3H12A,
ZIC4, ZNF534, ZNF556, ZNF704, ZNF831
